# XRK3F2_NCI-H661

Organism: Homo sapiens
Source: Harmonizome dataset Tahoe Therapeutics Tahoe 100M Perturbation Atlas
Set type: drug perturbation
Association: gene-drug perturbation associations by differential expression of gene following drug perturbation
Measurement: gene expression by RNA-seq

XRK3F2 perturbation in NCI-H661 cell line (Tahoe Therapeutics)

Increased expression (100):
PCLO, IMMP2L, COL11A1, FOXP2, HCN1, UACA, CADM2, GAPDH, CDH19, MEIS2, RALGAPA1, ERBB4, EIF1, ASPM, MPG, RIMS2, RBMS3, MKI67, PDGFC, PBX3, ZC3H12B, LRRC4C, RPS8, BCAS3, NTM,
RAD51B, EXT1, RPS16, VPS13B, TTC28, ZBTB20, TBL1X, NFE2L2, SEMA3C, UBE2H, CSMD3, ARID1B, WWC2, ITPR2, SPIDR, WDPCP, EXOC6B, TOP2A, ARL15, KIF4A, PGPEP1L, PHIP, STAT1, CENPF, FBXO17,
GPC3, ACTG1, BTBD9, HS3ST5, TENM3, RPL35A, VCL, TBCA, EIF4G3, UBR3, PRKD1, BNC2, DOCK5, MAP4, CCAR1, TEAD1, ELP4, SEC31A, LPP, METAP2, RPLP0, CACNA2D1, DST, TRPS1, ATRX,
GULP1, ATP5F1B, ARID5B, MPP2, TARS1, PABPC1, EEF1G, DNAH14, DICER1, SUPT16H, PPHLN1, INTS6, RPL31, HDAC8, PARD3, RPS23, RFX3, ACBD6, SCLT1, ZSWIM6, B2M, B4GALT5, TRIP11, PALS1, JARID2

Decreased expression (100):
- PGAP1 (post-GPI attachment to proteins inositol deacylase 1)
- ADGRL2 (adhesion G protein-coupled receptor L2)
- TRIO (trio Rho guanine nucleotide exchange factor)
- HSPA5 (heat shock protein family A (Hsp70) member 5)
- FNDC3B (fibronectin type III domain containing 3B)
- ZNF292 (zinc finger protein 292)
- TSC22D2 (TSC22 domain family member 2)
- CDH6 (cadherin 6)
- HSP90B1 (heat shock protein 90 beta family member 1)
- PPP1R12A (protein phosphatase 1 regulatory subunit 12A)
- SRP54 (signal recognition particle 54)
- RAI1 (retinoic acid induced 1)
- ADGRV1 (adhesion G protein-coupled receptor V1)
- WSB1 (WD repeat and SOCS box containing 1)
- ITGAV (integrin subunit alpha V)
- SLC5A3 (solute carrier family 5 member 3)
- PCDH9 (protocadherin 9)
- KDM3A (lysine demethylase 3A)
- UBR5 (ubiquitin protein ligase E3 component n-recognin 5)
- DSCAM (DS cell adhesion molecule)
- PTMA (prothymosin alpha)
- GOLGA4 (golgin A4)
- CHD1 (chromodomain helicase DNA binding protein 1)
- STRN3 (striatin 3)
- NHSL1 (NHS like 1)
- PEG10 (paternally expressed 10)
- IGF2BP3 (insulin like growth factor 2 mRNA binding protein 3)
- TMSB4X (thymosin beta 4 X-linked)
- MED13L (mediator complex subunit 13L)
- ADAM9 (ADAM metallopeptidase domain 9)
- USP53 (ubiquitin specific peptidase 53)
- NRG1 (neuregulin 1)
- SKIC3 (SKI3 subunit of superkiller complex)
- PCDH7 (protocadherin 7)
- SETD5 (SET domain containing 5)
- PRRC2C (proline rich coiled-coil 2C)
- LHFPL6 (LHFPL tetraspan subfamily member 6)
- KMT2E (lysine methyltransferase 2E (inactive))
- MARCHF6 (membrane associated ring-CH-type finger 6)
- ZFAND3 (zinc finger AN1-type containing 3)
- OLA1 (Obg like ATPase 1)
- MRPS6 (mitochondrial ribosomal protein S6)
- PTPN12 (protein tyrosine phosphatase non-receptor type 12)
- MKLN1 (muskelin 1)
- CSNK1A1 (casein kinase 1 alpha 1)
- UBA2 (ubiquitin like modifier activating enzyme 2)
- PPP4R1 (protein phosphatase 4 regulatory subunit 1)
- RAPGEF2 (Rap guanine nucleotide exchange factor 2)
- PFN1 (profilin 1)
- AGTPBP1 (ATP/GTP binding carboxypeptidase 1)
- PRKAG2 (protein kinase AMP-activated non-catalytic subunit gamma 2)
- ERO1A (endoplasmic reticulum oxidoreductase 1 alpha)
- HNRNPC (heterogeneous nuclear ribonucleoprotein C)
- SLC44A5 (solute carrier family 44 member 5)
- QKI (QKI, KH domain containing RNA binding)
- COL5A2 (collagen type V alpha 2 chain)
- TAF1D (TATA-box binding protein associated factor, RNA polymerase I subunit D)
- YES1 (YES proto-oncogene 1, Src family tyrosine kinase)
- POTEF (POTE ankyrin domain family member F)
- RTN4 (reticulon 4)
- URI1 (URI1 prefoldin like chaperone)
- HSPA9 (heat shock protein family A (Hsp70) member 9)
- CDC73 (cell division cycle 73)
- PDIA6 (protein disulfide isomerase family A member 6)
- TBC1D12 (TBC1 domain family member 12)
- MACF1 (microtubule actin crosslinking factor 1)
- BIRC6 (baculoviral IAP repeat containing 6)
- PRTG (protogenin)
- TCEA1 (transcription elongation factor A1)
- SIPA1L1 (signal induced proliferation associated 1 like 1)
- UBE2G1 (ubiquitin conjugating enzyme E2 G1)
- CCDC88A (coiled-coil and HOOK domain protein 88A)
- IARS2 (isoleucyl-tRNA synthetase 2, mitochondrial)
- PRR16 (proline rich 16)
- AKAP13 (A-kinase anchoring protein 13)
- GBE1 (1,4-alpha-glucan branching enzyme 1)
- ARID4B (AT-rich interaction domain 4B)
- MYO10 (myosin X)
- NRIP1 (nuclear receptor interacting protein 1)
- H1-0 (H1.0 linker histone)
- PICALM (phosphatidylinositol binding clathrin assembly protein)
- CDH10 (cadherin 10)
- TET1 (tet methylcytosine dioxygenase 1)
- CECR2 (CECR2 histone acetyl-lysine reader)
- SREBF2 (sterol regulatory element binding transcription factor 2)
- SEPTIN7 (septin 7)
- ADGRG6 (adhesion G protein-coupled receptor G6)
- FBXO11 (F-box protein 11)
- COL1A2 (collagen type I alpha 2 chain)
- MDN1 (midasin AAA ATPase 1)
- HMGB1 (high mobility group box 1)
- ZC3HAV1 (zinc finger CCCH-type containing, antiviral 1)
- RERE (arginine-glutamic acid dipeptide repeats)
- KMT2C (lysine methyltransferase 2C)
- CAVIN1 (caveolae associated protein 1)
- SEC23A (SEC23 homolog A, COPII component)
- RAB6A (RAB6A, member RAS oncogene family)
- HNRNPL (heterogeneous nuclear ribonucleoprotein L)
- RABGAP1 (RAB GTPase activating protein 1)
- SUCO (SUN domain containing ossification factor)
